Set: CPC002 PC3 6H-camptothecin-10.0
Species: Homo sapiens
Database: Enrichr library LINCS L1000 Chem Pert
Set type: genes differentially expressed after treatment with a drug or compound
Resource: https://clue.io/

Up-regulated or higher (34):
FKBP1A, TM4SF1, NVL, FRS2, ELP4, PRKACB, COLGALT2, C6orf62, PAGR1, PTPRF, HSPH1, CASP1, UBE2C, ARID5B, CDK10, C11orf71, PHKB, NQO2, CACNA1I, COPZ2, DMD, CARMIL1, TMEM97, HDAC6, PRCP,
CCDC59, EPS8L2, AQP4, CBLL1, C2CD2L, CA4, GTF2E2, WASHC3, ATP5MJ

Down-regulated or lower (25):
ACTN2, ADORA1, ADSL, AIMP1, ANKRD27, ASMT, CGGBP1, CHIC2, CTRL, DDX4, DOP1A, DR1, DTNA, EED, ELAC1, HAVCR1, HNRNPM, KAT6A, NNT, PCM1, RHOV, SFN, SH3BP5, TMCO1, WASHC5
